# GALC

Organism: Homo sapiens
Source: Harmonizome dataset LINCS L1000 CMAP CRISPR Knockout Consensus Signatures
Set type: gene perturbation
Association: gene-gene associations by differential expression of gene A following perturbation of gene B
Measurement: gene expression by L1000 assay

galactosylceramidase. This gene encodes a lysosomal protein which hydrolyzes the galactose ester bonds of galactosylceramide, galactosylsphingosine, lactosylceramide, and monogalactosyldiglyceride. Mutations in this gene have been associated with Krabbe disease, also known as globoid cell leukodystrophy. Alternate transcriptional splice variants, encoding different isoforms, have been characterized. [provided by RefSeq, Jul 2008] (NCBI Entrez Gene Database, 2581)

Increased expression (250):
XIC, HOPX, ADH1B, FABP4, KLK10, SCGB2A1, ADIPOQ, SPRR1B, LCP1, MX1, S100A7, PLS3, NSDHL, C3, PDZD2, KDM6A, SCGB1D2, CAV1, RGS5, FMO2, BTG3, CD52, GUSBP3, SPRR1A, PALMD,
OPHN1, GPATCH8, IKBKE, PLIN1, HPGD, MALL, ECM1, RFTN1, CCDC86, TCF4, ABCA8, IFIT3, NID1, SPRR2B, PPL, CEACAM5, CXCR4, HOXB2, KLK5, TUBB2A, GABRE, USP6NL, COL5A2, FGFBP1, MX2,
MTUS1, TAGLN, SPRR3, MBOAT7, IFI44L, SCD5, EFEMP1, HNRNPH1, CEACAM6, CD99, KRT14, GJA1, CRCT1, KRT16, PLCXD1, NPEPL1, GULP1, KRT6A, MEIS2, VWF, FASTKD5, LHFPL6, CILP, CXCL10, OAS1,
PCNA, TMC5, CRYBG1, ATP10B, PDGFD, CALR, SMC1A, CYP4B1, PCSK5, LAMA2, CDC45, AREG, ATP1A2, OAS3, CYP2B6, SERPINB2, SPINK1, SCGB2A2, ZNF395, GIMAP4, KRT13, CDH5, FOXO1, DMD, DDX21,
OXA1L, TRIM22, ENAH, SPINK5, MS4A1, F2RL1, NFATC3, NELL1, SRC, CCL21, IVL, ECHDC3, KDR, DEPP1, HEATR1, CXCL11, SYBU, S100A9, KLK11, DUOX1, EMCN, RHCG, PELI1, DCN, MAPRE2,
IFI27, ANKS1B, BST2, PMM2, OAS2, GSTP1, DEFB4A, CRABP2, ACSL5, IDH1, TPM2, APOD, KLK7, GYG2, FZD7, VAMP5, TGM1, SSPN, DYNLL1, C7, RPL10, CFD, IGF1, FASN, TUT4,
GTPBP3, CCL19, LY6D, EMP1, MME, PLEKHM1, CLIC5, PDIA4, UXT, LAMA4, SERPING1, JCHAIN, CCNB1, TMPRSS11D, SLAMF1, IGFBP6, NKX2-1, HOXB6, CALML3, KRT6B, CASP2, TIMP3, PI3, TMEM131L, MEOX2,
CAV2, SCPEP1, SLURP1, NOTCH3, CTNNB1, CD69, DOCK9, CIDEC, KLK13, SRPX, GAS1, CASP10, PERP, UBA6, LYPD3, USP9X, CYB5R2, SVEP1, TFPI2, CRELD2, NTS, PEG3, ADGRG2, AHSA1, SWAP70,
TP63, ITSN1, PKP1, KRTAP5-8, HEBP2, DHCR7, MYH10, PODXL, CRIM1, RPS6KA2, PRKD2, AOC3, COL14A1, PBX3, SFRP4, NES, SERPINB9, TCAP, CLDND1, FPGS, FAM3C, SNRNP25, MOXD1, IL15RA, CYB5A,
RBM26, ZEB1, CLCA2, DSC2, DCHS1, TCTN2, TMPRSS11E, PIM1, OGFOD1, ZDHHC11, ZNF750, MZT2A, NAT10, CRNN, KRT2, KANK1, CXADR, ISG15, HSPA8, APOBEC3C, CLASP1, CHI3L1, MDK, ZNF589, C1orf116

Decreased expression (250):
PROM1, VCAM1, CPVL, SLC4A4, TGFBI, AOC1, TMEM176B, DNAJC12, IGFBP5, LTF, CSGALNACT1, EPCAM, LYZ, KRT19, CLDN3, TXNDC9, KYNU, GALNT3, SERPINI1, CA2, KCNJ16, CRYL1, PUF60, ABAT, GPM6B,
PLOD2, TMT1A, AKR7A2, IGFBP4, KRAS, MLF1, MAP7, SLC25A13, ANXA3, PIN1, PCP4, EFNB2, SLC38A1, CHN2, SLC3A1, SPINT2, KRT7, PPP1R2, TPK1, BASP1, TNC, COPS7A, RCAN1, RGS10, AKR7A3,
SOX9, CXCL1, GGH, ZFAND1, S100A4, IGFBP1, ALDH8A1, TFF1, TMEM176A, CEP15, NBL1, DEPTOR, WWOX, PCCA, GSTM3, REEP5, SIDT2, TOB1, DUSP3, TSPAN12, RAP1GAP2, PTGS2, RAP2A, TXNIP, GYG1,
ANXA6, TSC22D1, CCNB2, BBOX1, BIRC2, ZBTB10, CYBA, ASAH1, SCG5, SNHG32, H2AC6, HACD1, PPM1D, SATB2, BCAS3, OLFM4, SLC2A10, TRIB2, ARID4A, ARG1, KDM5D, DYNC2LI1, CCNE2, SIGIRR, GTPBP8,
ENC1, CDH3, TRAPPC3, GATM, SCRG1, GUCY1A1, MATCAP2, MED13L, GREM1, B3GALNT1, ASS1, NEFH, PSMB8, SDC2, C1orf115, CHST2, PTGER4, FABP7, FBP1, RMND1, PRKACB, LILRA2, KCNJ15, CLGN, SLC44A4,
CHKB, APOC2, PDLIM3, ZHX2, PDSS2, APPBP2, NME7, NPTX2, ENPP1, ERLIN2, KLF10, ATP2A3, COL11A1, MBL2, PTPRD, HPCAL1, CAMK2N1, CORO1C, AGR2, PDCD2, RIDA, RAB29, SOBP, CYRIA, GFAP,
FABP1, XYLT1, SCN3A, IQGAP2, FOXG1, KBTBD11, EPHX2, RPS4Y1, TSPYL5, TSPAN31, PBLD, RAB33A, NCAM1, DNAJC1, SOSTDC1, MTMR2, TMEM106C, TOX, CRIP2, NME5, DNAJB6, CDH1, EFHD2, ARB2A, MAPKAPK5,
SMPDL3A, CPS1, PSPH, EIF1AY, GUCY1B1, AAGAB, PDZK1, HECA, SH3GL2, SHLD2, PCSK1, FUCA1, NCALD, MYO1F, NPTXR, DCP2, ERP29, TAPBP, MGAT4A, SLC24A3, TDP2, EPHA4, LXN, NLGN1, OSTM1,
TSPAN13, NUSAP1, PTER, RAD23B, COG7, LY75, BCHE, TOM1L1, PPM1H, TNS3, LIPT1, SAT1, SSX2IP, CEP63, PRUNE2, GALNT7, HES1, DSG2, UBL3, CYP4F3, ANOS1, NUDT4, AKR1C3, IFT122, TSPAN1,
FKBP10, NFASC, IMPA1, TPBG, SHTN1, FKBP1B, PRKAG1, HS2ST1, ITM2C, DNALI1, TRIM37, FUT9, PLEKHF2, PITPNC1, YTHDF1, GNAQ, FGF13, SERPINE2, ALDH4A1, PLAAT1, RAB20, PPP2R3C, NR2F2, TIMM9, H2AC8

Link: https://ncbi.nlm.nih.gov/gene/2581
